# Cell-essential genes in Mono-Mac-1

Organism: Homo sapiens
Source: BioGRID ORCS
Library: Focused Ras Synthetic Lethal Human CRISPR Knockout Library (CRISPRn, knockout, Cas9)
Format: Pool, negative selection
Genes scored: 18663
Analysis: Log2 Fold Change (L2FC)
Hit criterion: Score.1 (CRISPR Score (CS)) < -1.0
Study: Wang T (2017), PMID 28162770

The Wang et al., 2017 library contains the Wang et al., 2015 library + a sub-library targeting 497 additional protein-coding genes

Hits (1923):
DNM2, PTPMT1, FLT3, RPP21, CEBPA, TRMT112, RRM1, RPL8, COPB2, RPS3A, ALG2, RPL37, TXNL4A, HSPE1, RRM2, GMPPB, SNRPF, ATP2A2, XPO1, HSPA9, GINS2, RPL13, EXOSC6, RPL15, PSMB4,
DTYMK, DYNC1H1, RAD9A, RNGTT, SF3B3, PFAS, PRPF38B, GPN2, SF3A1, CFAP298, POLR2I, MED1, MYC, AIRIM, MRPL43, CCT2, EIF2S3, NCAPD2, NCBP2, JMJD1C, CDC45, WASHC1, RPS25, VCP, ZBTB11,
VPS25, ATP6V0C, INTS3, TP53RK, DDOST, THAP11, ESPL1, SMC1A, NAA25, H3C13, SSU72, RACK1, CDIPT, RPL36, MED11, EIF6, RUVBL2, MYBBP1A, HSPA5, IRF2BP2, DBR1, RAN, BUB3, RCC1, RUVBL1,
RPS9, AFG2B, RPL10, SPI1, ACTB, EIF3D, TBCC, POLR2L, ATP6V1F, WDR77, WDR43, FARSB, TUBGCP2, CIAO1, TTI1, PSMB3, PRMT5, RPS8, ORC6, IMP3, TNPO1, DAD1, NDOR1, TUBB, RPL14,
ATP6V1A, RPS7, DNLZ, PHF5A, POLR1B, CCNH, SNRPE, UROD, CBFB, DDX49, RPS28, MARS2, SMU1, ATP5F1D, PCNA, UMPS, CCT6A, GAPDH, NUDT21, CHAF1A, UTP20, FARSA, NOP58, EIF4A3, PGD,
POLR3H, PMF1, SPTLC2, ERCC2, KAT8, LRR1, SART1, WDR74, ANAPC11, ALAS1, PSMB6, TMEM127, TUT1, DDX56, EIF5, PELP1, DOLK, QARS1, RPL38, PFDN6, CKAP5, CTBP1, PRIM1, SEC13, PRPF31,
MARS1, AURKB, GNG5, MVD, COASY, POLE2, PET117, PRPF19, RPS15A, POLR2G, ATIC, RPS4X, NRDE2, PRMT1, TARS2, UTP23, RBM8A, MSTO1, MRPL20, NSMCE4A, RBM14, RBM14-RBM4, HDAC3, POLR2B, BUD23,
VPS28, POLR2J3, ZNHIT2, IARS1, DHODH, KIF11, CENPM, LONP1, GPS1, TFRC, RPL12, DNAAF10, RPL23, ZNG1C, ZNG1E, EIF2S1, PPAT, RUNX2, RPL18, WDR18, GPN3, LAS1L, SRSF2, RPL3, RPL23A,
OGDH, MRPL17, RFC2, NOP16, TMED2, TBCB, ADSL, HARS1, RABGGTA, RPS19, CCT3, ZEB2, ATP1A1, SNUPN, KPNB1, SOD1, POLR2C, CHORDC1, PTPN23, BYSL, PAFAH1B1, RPL27A, CSNK2B, PFN1, SRBD1,
MRPS16, DIS3, MRPL41, DDX46, DHX33, ELP5, TEDC1, GNB1L, TAFAZZIN, VARS1, NARS1, RPL11, RPS13, NUP133, MCL1, TAF5, SRSF1, FKBPL, POLR2J, SARS1, PSTK, YRDC, CDCA8, PSMD14, UQCRC2,
PRIM2, TSEN54, NUP85, RPS17, DDX23, DPAGT1, TRAPPC1, WDR33, WDR3, TRRAP, EMG1, HSD17B10, DDX54, USP5, ZNG1F, YARS2, MRPS24, NCAPG, VPS11, POLA1, CDC27, NOL9, SEPHS2, SARS2, EEF2,
SNRNP25, MED14, MED12, TAF6, DPH3, MRPL57, DCAF7, CPSF2, ZPR1, CDC16, COQ4, RPP30, UBE2M, UTP6, TRMT5, RPL32, TKT, WNK1, DHFR, PRPF6, AP2S1, GOLGA6L1, LSM11, SHQ1, CAD,
TSLIG1, PRPF8, XAB2, KRI1, UBA3, WEE1, CASP8AP2, GATC, RPA1, POP5, ARMC7, COX15, NUDC, GTF2B, MYH9, PSMC3, USP39, PWP2, RPN1, IMP4, TSR2, HAUS7, DHX37, NELFB, RPL7A,
NAA10, RBM28, RBX1, DNAJC9, GART, PRPF39, BANF1, RPS12, U2AF2, BIRC5, LUC7L3, PSMA7, SRSF10, DDX51, PREB, MARCHF5, POLR2D, ACTL6A, ISCU, SMC5, ATP6AP1, MRPL46, RPS18, CTPS1, PPCDC,
PDCD2, KAT2A, MED30, PES1, ERCC3, RPS10, URB2, PSMD1, RPL13A, MPHOSPH10, FPGS, MCM2, MMS19, NOC4L, MYB, RPS23, H3-3A, ELP6, GTF3C4, DDX39B, PGAM1, NUP88, RANGAP1, HSPA8, BTAF1,
IGBP1, IPO11, PSMD11, RPS11, CITED2, MRPL28, PMF1-BGLAP, NOM1, PLK1, WDR46, HMGB1, CCT4, COQ2, MRPL21, CDK9, EFTUD2, ELAC2, DHX15, MRPS15, PWP1, CYCS, SF3A2, DONSON, RPL35, SPC24,
RPS6, COPS3, COPS6, KLF16, SAP30BP, MTPAP, RBM19, CLTC, COG4, TOP1, HINFP, ACO2, METTL3, MRPS26, NFS1, TELO2, COPB1, FDXR, EPRS1, EIF4G1, FEN1, PSMD4, RPL37A, SEPSECS, VPS29,
METTL16, SRRT, ELL, POLG2, NUP43, RRS1, FBXW11, GTF3C5, CSTF1, OIP5, SRRM1, HUWE1, GADD45GIP1, POLR2J2, UTP4, PSMD6, RFC3, DUT, OGT, EIF5B, IPO13, MAK16, NOC3L, GTF2H3, RPS2,
CENPW, MRPS6, CENATAC, SOD2, TMX2, PPIL2, NPLOC4, UHRF1, TPI1, PSMG3, RPL24, ATP2B1, UTP3, CDC37, MRPS34, PTMA, NUP160, POP7, RBM39, HAUS8, MTG1, NOP9, DCAF1, EZH2, CTU2,
GRWD1, HNRNPK, EEF1A1, SUZ12, MAU2, RBM25, NKAP, RPS27A, GFPT1, CCT5, HAUS5, TADA3, USP17L19, HUS1, PRPF4, NUBP1, SF3B5, RPL4, TYMS, POLR3K, ZNF574, CEBPZ, HEMK2, UBL5, SPOUT1,
PUF60, RARS2, CDC5L, DPH1, NOC2L, OSGEP, U2AF1, CENPI, RPS15, TERF2, AARS2, MOCS3, RPL35A, ANAPC5, CPSF1, ANKLE2, COA5, POLR3C, ROMO1, PNKP, RPL9, IARS2, RARS1, GFER, TOP2A,
AHCY, NEDD1, SDHB, INTS9, TOMM22, H2AC18, H2AC19, PPP4C, COX7C, SNU13, MEIS1, FLCN, MEN1, DDX18, EIF3G, SNAPC4, NUCLEOLIN, OPA1, CHTF18, RRP1, ABHD11, POLE, ALAD, RNF113A, SCAP,
RPL5, DKC1, PPP6C, NHP2, ISG20L2, CNOT1, EXOSC4, NSMCE3, MRPS25, PGK1, MRPS22, TEFM, MPI, NVL, LAMTOR2, UBA1, DDX27, LARS2, THOC3, TSEN34, ATP5F1B, POLR1G, DPY30, TAMM41, TONSL,
WDR12, NSMCE1, TICRR, POLD2, TRIM28, ADSS2, PKM, PCBP1, MRPL4, CHERP, ORC3, MRPL12, RPS14, CPSF3, NEDD8, SNAPC1, NAT10, VPS33A, MASTL, ATP6V0D1, DNAJC17, NDUFAB1, CDT1, RPAIN, FDPS,
INTS13, AURKAIP1, EP300, POLRMT, RTEL1, PGM3, PPP1CB, RNH1, PSMC5, MED24, RFC5, TECR, SGF29, NOL6, PPP1R35, EIF1AD, RIOK2, ELP3, NMT1, HCFC1, GNL3L, HJURP, ZNF830, FNTB, DDB1,
KIN, RRAGA, MRPS5, GEMIN4, ALYREF, DCTN3, FAU, SNRPD1, ZNG1B, POLR1C, ATP6V0B, RMP64, CCT7, CCDC86, GOLGA8N, POLR1A, TPT1, SEC22B, WARS1, DHDDS, TSR1, PMPCB, INTS5, SNAPC5, UFC1,
EIF2B3, SACM1L, CLNS1A, TADA2A, MRPL18, RTCB, DARS1, MFN2, ARL2, PSMA2, GTF3C2, EIF2B2, RNPC3, MRPL16, PSMA6, PSMA5, TRMT61A, ECD, CDC7, MRPL9, RPTOR, TOP3A, SMG5, ATP5F1A, CDC23,
HMGCR, TPX2, BUD31, LSM2, UBA5, URB1, 729574, NXF1, RAD21, VEZT, POLR3A, CCNA2, DDX21, DICER1, DMAP1, DNAJA3, NRF1, HGS, RRP12, KNTC1, CHMP2A, PABPN1, SLC7A6OS, BUB1B, AARS1,
EMC7, RPL10A, GNL3, CFL1, NOB1, EIF3A, NPIPA1, USP8, EIF3B, NCBP1, NGDN, FARS2, HSPA14, TWNK, TIMELESS, RAD51, UXT, YAE1, DSCC1, NSL1, POLR1H, HYPK, MRPL44, NUMA1, CNOT3,
GRPEL1, MRPS11, NFYA, SMC3, CHD4, COX20, POLR2E, SDAD1, EXOSC2, TMED10, MED10, RPL18A, KAT7, NAA30, MDN1, NIPBL, CARNMT1, RPS29, GGPS1, XPO5, GTF2F2, MTOR, ABCF1, SMARCD1, PSMD3,
ZMAT5, GOLGA8O, RAE1, SCD, CDK2, EIF3I, EIF5A, SART3, SUPV3L1, TEX10, UQCRC1, RPSA, UBTF, DDX41, UPF2, F8A1, F8A2, F8A3, HSCB, NCOR2, PAK1IP1, IKZF1, RPS16, POLR1F, LRPPRC,
PPAN, PPAN-P2RY11, NUP155, PHB1, ANP32CP, CIAO2B, SMC2, DTL, RPL26, KDM2A, MED16, MTG2, RPUSD4, C19orf53, PMVK, ZNF622, RTF1, PFDN2, RHEB, TUFM, WDR26, GUK1, KEAP1, PDRG1, CENPK,
RIC8A, COPG1, MBNL1, POLA2, RNF40, DGCR8, NCAPH, SIN3A, STK11, KRR1, NOP10, GOLGA8R, CTDNEP1, CCDC59, CDS2, GEMIN5, WAPL, HMGCS1, EMC3, GINS3, HTATSF1, SLC5A3, XRCC5, SLC25A26, ACTR3,
NIP7, NPIPB5, DDX1, SEC61A1, MLST8, PYROXD1, ACTR10, CHAF1B, SYMPK, FDX2, MED18, UBE2I, ALG1, STEEP1, PI4KB, ANAPC4, RAB5C, TALDO1, TRNAU1AP, MED20, AKIRIN2, GTF3C1, PPCS, PPP1R11, YARS1,
LTO1, CARS1, KARS1, PHB2, ARID1A, MRPL55, SCRIB, ARCN1, IBA57, SPTLC1, EXOSC3, TBCD, XRN2, LENG8, PPP1R10, RPL30, INTS2, SLC25A3, SYVN1, ZWINT, RSL24D1, EIF2S2, MRPS18B, RPLP0, GINS1,
H2AC13, BRIX1, GCLC, HARS2, WDR25, HSD17B12, TADA2B, CHD8, PRCC, RABGGTB, INO80, DR1, ZNHIT6, COPS2, VPS16, GRB2, ISCA1, KIFC2, CDC123, QRSL1, NOL10, SF3B2, BCS1L, MICOS10, ZSWIM8,
YEATS4, H2AC14, TOMM20, CCT8, H2BC13, LSG1, NBPF10, HAUS1, CHMP6, MYBL2, RGPD5, RGPD6, RNF4, LIAS, TAF3, CLP1, ACTG1, ZBTB35, TAF6L, DOT1L, HDAC8, MTERF4, MCM3AP, ATP6V1B2, CDAN1,
PDCL, CUL1, GFI1, VMA22, DNMT1, GTF3A, MED19, NUP58, EIF4A1, TUBGCP5, TBCA, HNRNPA2B1, MRPL33, FAM50A, MCM3, STIP1, USO1, RPS20, VPS18, H3C15, H3C14, COA7, ZC3H3, ACTR8, CABIN1,
NR2C2AP, SNRPD3, SURF6, ATP6AP2, SYS1, PNN, SNRNP200, UBE2N, MALSU1, PSMB7, MRPL53, INTS15, MCM5, MEX3C, MRPL40, DNAJC11, RFC1, RPS5, METAP1, NAA38, SMG1, RPS21, NUP153, PSMD13, RPL31,
RFK, ACTR5, MRPS23, SRP19, CDK7, PAM16, GAK, PAGR1, DAP3, POLR2A, TADA1, RCC1L, ADRM1, EXOSC1, MIOS, SF1, EBNA1BP2, SF3A3, SOS1, GTF2H4, USP17L21, TAF8, MED22, NUP214, STRAP,
MIS18A, STUB1, AAMP, DDX28, POLR1E, HIVEP3, UPF1, TBC1D3G, SDHA, SGMS1, TOMM40, COG3, SLC35B1, SMNDC1, XRCC3, ELP1, PPA2, AGO2, CHEK1, ELP4, SKIC8, CTCF, ATP6V1D, PSMA1, PEDS1,
NDC80, WDR5, MRPL34, BRF2, PFDN5, HNRNPL, RFT1, PTPA, SNRPD2, MAGOH, SPOP, FIP1L1, POT1, RINT1, SRRM2, RPAP2, TIMM22, GNAI2, EIF2B4, WDR24, CTDSPL2, KIF4A, RPLP2, ALDH18A1, CDYL,
HEATR1, NSF, DSN1, GPKOW, SRF, RPL6, MMS22L, SLC3A2, MED17, MRPS27, TENT4B, RIOK1, YBX1, TFIP11, THG1L, GINS4, RREB1, SMIM11, TIMM29, PCID2, MRPL3, MVK, CIAO3, ORC4, CCNC,
EIF3E, INTS1, PNO1, KMT2A, SETD1B, EXOSC8, NUDCD3, AATF, CWC15, MRPL23, PABPC1, RBM33, GEMIN8, GTPBP6, H2AC16, RAB7A, SUPT7L, TBC1D3, URM1, PHLDB3, POLR2F, TIPRL, TRMT10C, WDR1, FASTKD5,
OSBP, MBTPS2, RBMX, ZMAT2, EARS2, HAUS4, SF3B1, CUL3, SRSF7, TRUB2, RAD51D, TBL3, ATXN10, KIF20A, PSMD8, GATB, PSMG2, CDC73, TEN1, DHX8, MED13L, SCO1, THAP12, E4F1, TRIR,
SNF8, PSMG1, REXO1L1P, COX5A, MRPS30, ATR, TNPO3, UFSP2, BRPF1, DPH6, GMPS, MRPL19, POLR3E, RANBP2, ZNF316, MCM4, NDUFA13, BRD9, H2BC15, KCTD12, MRPL38, RPL7L1, NUS1, CENPA, PAICS,
CSTF3, MRPL37, ZZZ3, MRPS35, TEDC2, RBBP5, SEM1, CDK1, MCMBP, SPCS2, TRAPPC5, USP17L12, MED7, PDSS1, TBC1D3F, SNRPG, CCDC116, CDC50A, PSMD7, STAG2, RBM22, NOPCHAP1, CHMP7, DHX9, BLTP2,
AP2M1, MTIF2, NOL12, PSMA3, SUPT16H, SUPT5H, H2BC9, MED8, NAMPT, PRC1, RPE, ARFRP1, UFD1, BCL2, WDR75, CAPZB, NUP93, PPIL1, TUBGCP6, ZC3H4, PNISR, PRKAR1A, PSMC2, DYRK1A, PSMD2,
COX7B, CYC1, EEFSEC, SMC4, SSBP1, SS18L2, GOLGA8J, UTP14A, CERS2, BCCIP, COX4I1, RCL1, BAP1, MAPKAP1, MAX, RBBP4, KIF23, SLC38A2, SGO1, LSM4, METTL14, DCTN2, DHX16, DLD, GTF2H1,
MRPS14, ABCB7, CNOT2, INTS10, SMN1, SMN2, PSMB2, MRPS18A, MRPL10, MRGBP, COPA, CTC1, DHX38, NUTF2, SON, SRP54, TBC1D3B, EFR3A, CEP55, NOP2, GBF1, ATP5F1C, ABCE1, PTPN11, PAXIP1,
KMT5A, STN1, COPZ1, TTI2, WTAP, LTV1, PDSS2, ZC3H18, ABT1, H2BC3, PIK3C3, ALDOA, SEC16A, SRCAP, SETD2, TRNT1, DNAJB11, NOP14, ACIN1, GIGYF2, SCO2, UQCR10, CEP43, LIPT2, RPP40,
BPTF, SDHD, GNL2, LAGE3, RAD1, TRAPPC4, CTAGE9, RBBP6, EIF2B5, ERH, NCAPG2, HSPD1, ZMIZ1, ACTR2, EXOSC7, MRPS7, RPL39L, ARPC4, NUP98, PRELID1, TARS1, AQR, TIMM10, PEDS1-UBE2V1, DDX47,
CDC6, PARS2, SMG6, RPIA, MRPL14, MRPL45, THOC7, WDR55, CDC20, DCTN5, CEBPB, TTC27, NLE1, FCHO1, YME1L1, TAF1, AK6, ILF2, PSMC4, SKP2, TUBA1B, MTREX, HAUS3, NAA15, TUBG1,
WDR82, CWC22, RANBP3, CARS2, GFM2, DDI2, IPO7, PARG, DOHH, ENO1, PWWP3A, LEMD3, TIMM44, AHCTF1, KIAA1614, PMPCA, LETM1, MFAP1, NSA2, GARS1, ILF3, MED21, H2BC4, CLSPN, COPE,
VPS35, DPH3P1, EIF3J, RPS3, TOMM70, H3C2, TAF15, SIK3, SMARCB1, SSRP1, ALG14, EIF3H, TPR, TRAPPC11, MAT2A, MEF2D, MON2, KIF18A, CBLL1, MRPL51, GID8, PTCD3, H2BC21, UBA52, YY1,
MEPCE, RPA3, VPS13D, BRD4, CASC3, HNRNPH1, LENG1, TNNT2, MCM7, NUP37, PRR12, TBC1D3H, PSMB1, GPX4, PCYT1A, UNC119B, CNOT9, TCP1, GTF2H2C_2, PRORP, CDK13, NUP107, ZRSR2, ADAT3, CCNE1,
KIF18B, KTI12, SAE1, TRIAP1, ANAPC10, MRPS12, NUTM2B, YEATS2, MED6, CKS1B, TRMT6, PKMYT1, MAD2L2, C9orf78, DDX24, RPL17, SUDS3, AUP1, TACC3, TMEM258, DPH2, FNTA, MED9, TSFM, ERAL1,
KMT2D, HEATR3, CDCA5, MAGED4, MAGED4B, PPP2R3C, TRIM52, E2F3, CNOT4, MMGT1, DARS2, THOC2, GTF3C3, SPRTN, NUP205, UQCRFS1, C1QBP, AGPS, RPA2, PLRG1, NAE1, POLR3B, SHOX2, TCOF1, MRPL42,
LSM12, WARS2, FH, MRPL52, NAPA, ACTR6, COX6B1, ETF1, H2BC12, LSM7, NMNAT1, SRFBP1, CSE1L, PISD, TBC1D3C, ATP5PO, MLXIP, ANKRD17, KDM2B, ZNHIT3, DIMT1, REXO2, NARS2, NUF2, EIF3C,
HNRNPU, LSM6, CHTF8, PABIR1, NSUN4, ORC1, VPS45, ATPAF2, ATXN2L, TFAM, GTF2E2, GTF2H2C, TAF5L, PRKDC, PSMD12, TUBGCP4, ANAPC2, CRELD1, TAF10, MYH7B, TAF1C, CENPH, COA3, CEP164, HIRA,
PPP2CA, PUS1, RPL7, RPLP1, GOSR2, RHOA, MRPL13, H2BC18, DCPS, MIPEP, NBPF12, FAF2, SPAG7, EXOSC10, COX10, DNTTIP2, FBXO7, HSF1, FBL, NPIPB6, RICTOR, TGFBRAP1, HASPIN, PGBD2, POP4,
TAF13, CSNK1A1, NOL11, TUBD1, ZBTB47, EIF3CL, MRPL48, PPP1R18, CCAR1, VIRMA, TRAF2, SNRPA1, ASH2L, ATP5MF-PTCD1, PTCD1, IREB2, WDR70, FXN, CHMP4B, ADAT2, CHGA, MAD2L1, SMG7, SNRNP70, NDUFAF5,
SPDYE5, VARS2, AGAP7P, NOLC1, FAM86B2, DDX6, SCAF1, TTC1, BRD1, PDAP1, TPSD1, PCF11, EXOC2, RIF1, GTF2A1, INTS4, NPIPB3, ISCA2, DRAP1, DRG1, MZF1, PRKRIP1, ATP5MF, BMS1, DCTN1,
GPHRB, FASTKD4, TOP1MT, PDCD11, SBDS, NAA20, ZNF219, CINP, NDC1, TXN2, USP37, RNF168, TRIM41, C8orf33, ZNG1A, AFG2A, GGA3, NPAT, SMURF1, DDX42, FLII, NOL7, TTF1, KDM4A, ENY2,
PSMG4, THOC1, INCENP, RRN3, SEC63, NOTCH2NLA, UTP25, GTF2H2, MRPL49, RBM17, TARDBP, GFM1, MED25, CPSF6, DPH5, TIMM23, ATXN1, CCNF, EIF2B1, MATK, COQ3, DDX59, WDR36, CDK12, TIMM13,
BAZ2A, CHAMP1, COX11, SNAPC3, YBEY, YTHDC1, ATP5PB, LMOD1, ATRIP, CYB5B, H2AC20, PPP1R8, RFC4, SNIP1, CENPN, CRMP1, PSMA4, GLRX3, RPRD1A, SRSF6, SKP1, PRELID3B, VMA12, SKA3, CTDP1,
HNRNPC, SRP72, HOXA7, BARX1, CDH15, TUBB1, MRPS10, PPA1, MED29, DAXX, PVRIG, RPL27, RPS19BP1, SMARCA5, STIL, DHPS, RAD17, SNW1, CALR, GEMIN6, PGS1, SUGT1, CRCP, POLR2H, EMC6,
TTK, GET1, H2AZ1, PLAGL2, LARP1, SMARCA4, YJU2, ID2, PRAMEF6, VMP1, PRDM10, NAA50, PLA2G4E, SUPT4H1, CCNB1, CEP350, NUP62, HAUS2, SCMH1, MOGS, SENP6, FCF1, ZNF407, NDUFB11, MCM6,
CCNE2, COQ5, ESRRA, PPWD1, ZCRB1, LARS1, LIN52, OXA1L, E2F1, RPP38, MTBP, SNAP29, MIS18BP1, CLK3, NOP56, SEL1L, IRF8, GSS, MTFMT, BRD8, GOLPH3, GTF2A2, METTL1, RAB6C, LIG3,
ELF4, ARIH1, HYOU1, RNASEH2A, BIRC6, DDX20, EXOC3, CRACD, H3C4, RPN2, RYR3, PELO, FTSJ3, SPC25, ISY1, RCC2, ARPC3, CEP85, FOXD4, MRE11, PSMC6, KNL1, CRLS1, NDUFS3, PPM1G,
PTAR1, SAFB, FAR1, CPEB2, MARVELD3, PAXBP1, DNAJA1, DPF2, FOXD4L1, MRPS2, NASP, RNASEK, CCDC12, MED31, MTF1, USP7, HNRNPF, LAMTOR4, MBD3L3, NCOR1, PRPF18, RAD51C, CEP131, CCNK, NPM1,
PRPF40B, SRSF3, UTP15, GNPNAT1, CCNL1, CEP192, METAP2, SLU7, ZCCHC8, ACLY, DNM1L, RABGEF1, FDX1, FLAD1, SOX4, POP1, SLC7A5, TINF2, FAM25BP, FAM25G, IER2, SLC4A1, TIMM50, RSL1D1, ZFTA,
TUBE1, AURKA, RSRC2, TRIM49D1, RUBCN, MRPL11, USP36, DDX10, GAR1, HAPSTR1, CACTIN, H2BC5, H2BC17, NSFL1C, ELOB, HMGB3, EXOC7, CERT1, MRM3, INTS11, GLE1, MICU1, MRPS18C, GADD45B, KCNJ15,
CDIN1, RRP7A, NR4A2, RPL34, MBD3L2, NPIPA7, NPIPA8, PRP4K, TERF1, USP9X, ADAR, NCAPH2, DLST, PHC3, POTEE, CPOX, RPL19, ZNF207, NDUFV1, RBSN, CAP1, CNEP1R1, KAT5, CFAP251, PARN,
RPAP1, WDR44, CTR9, RACGAP1, SHANK3, UBE2H, UBE2R2, PPP2R1A, GGTLC2, MBTD1, POLD3, RRP15, SRP9, TIAL1, DCAF15, FLI1, MRPL32, SREBF2, RPS24, WDR4, NPIPB9, UNC13D, IPO9, PPP1CA, UBN1,
SARNP, ARL17B, SEC61B, PI4KA, COG8, H4C2, UNC45A, VMA21, BUD13, MEAF6, KMT2B, SIRT6, USE1, NADK, TXN, RNF187, SPATS2, COX16, CSK, NDUFS8, ESF1, FCGR1BP, HMGXB3, PDXK, YKT6,
KIF15, NSMCE2, NUBP2, CHTOP, CPLX3, SEH1L, AMY1A, AMY1B, AMY1C, ARF1, CDC40, DDX11, YPEL5, RPL28, SRRD, ATP6V1H, CCDC27, CTNNBL1, EXOSC5, H2BC7, PDCD7, TMEM230, RNPS1

Cells: Mono-Mac-1 (Monocytic Leukemia Cell Line)
Setup: Timecourse, 14 Doublings
Phenotype: cell proliferation
